# Reconstruction Blood-Brain Apoe4 Pericytes GSE125869 1

Organism: Homo sapiens
Source: Enrichr library RNAseq Automatic GEO Signatures Human
Set type: genes differentially expressed between conditions of a GEO RNA-seq study

Up-regulated or higher (250):
CLUL1, MAP2K4, ASNSP1, PRPF3, SINHCAF, ITLN2, MIX23, SCAMP1, GFRA1, ELMOD2, KCTD6, FILIP1, STX16, DNAJC25-GNG10, ERG, ACVR1, EIF3M, CCDC141, SGCG, NPPB, HES1, ZNF441, LRRC8B, PLCL1, CAAP1,
AGK, PKIB, VRK2, ADAMTS8, PDIA4, CDYL, MT-ND6, CFAP97, SMS, DTD1, CYRIB, ID3, HDDC2, CYP51A1, SYDE2, PRC1, MSANTD3, ACSL3, MT-CYB, NUDCD1, SEMA3A, SLC6A9, ARL4A, HMGCS1, SLC7A5,
MTDH, PHF6, GPR27, RRAS2, CTTNBP2, PPM1E, OSGEP, HABP4, LRIF1, NDC1, PMAIP1, ZNF22, RBBP8, THAP12, SCRN3, ARL6IP6, SLC35D2, ITLN1, MCOLN3, PDLIM3, MAGOH, LYPLAL1, ODAD2, ITGA8, MECOM,
MIER3, TTLL7, COA4, BTN2A2, INPP1, RANBP1, VEZT, PTPRZ1, FAM8A1, SOSTDC1, SARNP, GOLGA2P10, C18orf54, POPDC3, EZH2, NVL, TPM1, MSMO1, MYEF2, HMGA1, ARG2, CDK2, POPDC2, EIF4EBP1, DEK,
PDE5A, MARK1, ZNF711, SLC24A3, KMT5A, UIMC1, LIN54, USP1, ABCE1, PRKD1, BMPR1B, CHD7, TM6SF1, HMGN4, ALOX5AP, AGTR2, ANOS1, ZNF367, HLTF, ATF3, ANP32A, C8orf88, DSC1, MEX3B, SLC39A10,
PYGL, NEBL, MELK, MRPS9, LBR, GALNT7, ACADM, PSIP1, EXTL2, XPO1, MITF, DCLRE1A, PCNA, UNC5B, EPHA2, ZSCAN29, NUP133, INTS6L, OR8S1, IGFBP7, TFAM, POLR1F, ID4, ORC5, HPF1,
RAPGEF5, KBTBD8, PPAT, MARCHF1, STAG3L4, IVNS1ABP, ZBTB26, LYPD6, STARD4, LRRC40, RSL24D1, PBX3, BCCIP, RDH10, ZMAT1, HMGB2, DEPDC1, SNAPC5, PAXBP1, STK38L, NECTIN3, ZNF189, RWDD4P2, OFD1, IL1RAP,
AFF3, SLC4A4, MAB21L2, BLTP3A, S1PR5, NUDT21, PERP, TMEM47, CCDC66, LRRCC1, UBE2T, SPATA7, TIMM23, NOP56, PRDM5, ZNF334, PLCB4, PRPF40A, FABP5P7, SCHIP1, FABP5, GSTCD, PLEKHG1, ENY2, SENP1,
TRPS1, KCNT2, MCU, FAM169A, FARSB, DTWD2, CISD2, TOM1L1, TPM2, DBF4, RAPGEF2, STRN, ZNF204P, TNNT2, NOC3L, DNAJC15, DOCK11, PROCR, CSMD3, ZNF507, PTGFR, SCN2A, CYP2R1, SYTL5, ANP32E,
RTKN2, CDH20, TSPAN2, ARL13B, RDH14, SATB1, SMAD9, ZBED11, BMS1P15, TUBB2B, EPHA3, OTUD6B, PWP2, GAR1, DCLK1, BEX2, VEGFA, NTN4, ABCA1, CNTN1, SMC3, THAP5, IDH3B, BEX5, SLC18B1

Down-regulated or lower (250):
ABI3BP, ACSS1, ADAMTS15, ADAMTS2, ADAMTSL1, ADAMTSL4, ADAMTSL5, ADCY9, ADSS1, AFF1, AHNAK2, AHRR, AKAP13, AKR1B10, ANGPTL2, ANTXR1, APC2, AQP4, ARHGAP24, ARHGEF19, ASAP3, ASIC1, ATP11A, ATP1A1, BCL2L11,
BLVRB, BMP1, BMP7, BPGM, C14orf180, CABLES1, CCND3, CCNG2, CD68, CD81, CD9, CDC25B, CDIP1, CDKN1C, CH507-42P11.8, CHRDL2, CHST12, CIRBP, COL15A1, COL1A1, COL1A2, COL21A1, COL3A1, COL5A1, COL5A3,
CPS1, CRELD1, CSF1, CSPG4P12, CTSA, CTSH, CTSV, CUTA, CXCR2P1, CYB5A, CYSLTR2, DAP, DCHS2, DGKD, DHX58, DIAPH2, DLK1, DNAH1, DNM1P47, DNMBP, EBF4, EBI3, EEF2K, EFNA5, EGFR,
EHD1, EHD2, EIF4EBP2, EML1, ENG, ENTPD3, EPAS1, EPOR, F10, FAH, FAM53B, FCGRT, FGL2, FKBP10, FKBP9, FLCN, FMNL2, GALNT18, GALNT2, GATD1, GLB1L, GLI2, GNA12, GPNMB, GPR78,
GRN, GSTM3, H1-0, H2AC25, H2AC6, H2BC21, H2BC5, H2BC8, HECTD4, HMCN1, HPD, HSDL2, HSPG2, IFFO2, IGDCC4, INSRR, ITSN1, JUN, KCNJ12, KCNK6, KIF26A, KSR1, LAMB2, LAMC3, LGALS1,
LGALS3BP, LITAF, LOXL3, LOXL4, LPCAT2, LRP1, LRPAP1, LRRC2, LRRN2, MAGED1, MAGEL2, MAN1C1, MAN2B1, MAPK13, MAPK7, MCC, MDGA1, MED13L, MELTF, MKNK2, MMP2, MMRN2, MPRIP, MRC2, MTCH1,
MTF1, MXD4, MXRA5, MYOM1, NAGLU, NBPF10, NELL2, NEU3, NHERF2, NIBAN2, NIPAL3, NISCH, NLRC5, NPTXR, NUCB1, OSBPL10, P2RX6, P3H3, PABPC4, PAMR1, PC, PCSK6, PGF, PIK3R3, PKD1,
PLAT, PLD3, PLEC, PLEKHG4, PLEKHO2, PLIN3, PLPP3, PLPPR2, PLXNA3, PLXND1, PPARA, PPL, PRKCA, PRKCB, PTGDS, PTGES, PXN, RAB7B, RALGAPA2, RBM47, RELT, RGCC, RIN1, RNF169, RNF213,
ROBO2, SCUBE1, SDC1, SDF4, SEMA5A, SERPINF1, SFTPD, SGCD, SH3BP2, SH3PXD2A, SH3RF3, SIDT2, SLC16A10, SLC25A29, SLC5A6, SLC6A8, SMTN, SNX21, SOX18, SOX4, SPARC, SPOCK1, SPON2, SSPOP, STAT6,
STC1, STING1, SUMF2, SUSD6, SYNC, SYNM, TBC1D1, TENT5A, TIAM1, TLN2, TM4SF1, TMED1, TMEM63C, TNS3, TNXB, TP53I11, TPP1, TRIM29, TSPAN15, TUBB3, WBP2, WNT2, ZBTB20, ZCCHC24, ZNF106

Study: GSE125869
